# SGK1 knockdown 96h HCC515

Organism: Homo sapiens
Source: Enrichr library L1000 Kinase and GPCR Perturbations
Set type: genes differentially expressed after knockdown, knockout, mutation or overexpression of the named gene
Resource: https://clue.io/

Up-regulated or higher (300):
OGA, ZBTB33, GTF2F1, WWP2, PIERCE1, CST1, ANKRD26, MLNR, L3MBTL1, XCR1, INSL3, CACNA1I, DDO, CARF, NF2, ACHE, FHL5, SCARB1, INPPL1, RNF2, ART1, PSORS1C1, FLI1, B4GALNT1, SPACA1,
LOC100287483, CEP131, AHI1, EZH1, ZFYVE26, STAM2, OTUD4, PSMB3, FCGR1A, GABRG3, GALR2, GABRR1, OSGIN2, PSG11, EDN2, EAPP, OCRL, SIRPB1, BICC1, NUDT7, UNC119, OR2H2, FLT3, RNF41, SMYD5,
VENTXP1, UVRAG, PDHA2, MIPEP, MACF1, PTH2R, LHB, SPATA31C2, CYLC1, MEAK7, TBC1D22B, XRCC4, VARS1, FOXE3, LCT, IRF7, C22orf31, ODF1, GPR4, OSBPL10, SUGP1, MED31, ZXDB, COLQ, ELP6,
RAF1, APBB3, TRGV5, PPP2R1B, PRKACG, HPS1, CCR7, ZFP2, SHCBP1L, TMEM258, COLEC11, CEP43, DNAH17, CEP152, CTAGE1, HR, RNASEL, TAF6L, CHPF, ATXN3, KRT85, ZCCHC4, PSAP, SEMA3F, P3H3,
EXOC7, SEC14L3, KATNB1, RFC1, NUP214, PCYT2, RUNX2, GRM8, KLHL21, TASL, ARAP2, GP6, MMP25, MICALL1, FMO6P, ZNF391, DHX57, HRH2, ERCC4, TAS2R7, CYLC2, ITPK1, FOXD3, H2AC4, PRICKLE3,
FUT7, FKBP2, HIP1, LHCGR, RASGRP2, ANTXR1, TNKS, NTNG1, KCNJ5, PPIEL, PKMYT1, PPME1, TRAF4, SRRT, RAD51D, ZNF471, EDRF1, DSTNP2, ADAM5, PRDM16, SLC25A30, N4BP3, FRAS1, S1PR2, VAC14,
FHIP2B, PDCD6, TCL6, SETDB1, LDLR, ZNF324B, BSG, BTRC, MAPK14, FOXC1, TMEM186, EMP2, RDH8, MCF2, RAP1GDS1, POM121, HSPA12A, ADAMTS13, BTG4, GGTLC2, RCOR3, PRKN, TEX13A, PMS2P1, GLP2R,
VPS13C, TBCD, SLITRK2, ANKMY1, COX10, SYT12, ABO, RPL15, SLC12A4, CD180, B2M, CEBPA, VANGL1, ATP6V1D, SIPA1L1, ALOX12B, PLSCR2, FMO4, ARMH3, KLF3-AS1, GGA2, NPR3, UBQLN3, RBMS2, CAVIN3,
BPY2, BAZ2B, PAXBP1, RAPSN, TENM1, COL4A4, LOC100134713, PHF20L1, RASA4, ACRV1, MAP3K7, RPL12, RHOBTB2, LINC00328, OR51E2, MCTP1, LINC00472, ULBP1, MARK4, SLC5A7, TAAR3P, SHH, TTLL5, LRPPRC, ARFGEF2,
GRK4, MTA2, VPS53, BRD8, GPER1, TNNI3K, ABCB11, RIPOR2, GBF1, RSPH14, KRI1, TRPC3, SPTBN5, PTMA, BBS9, AGRP, RACK1, H2BC12, ZNF286A, SLC67A1, SMC6, MBL1P, TRMT9B, TLX2, ERAP2,
EXOG, KRT35, NUP155, PLPP2, HERC4, TP53TG5, TBX1, BCAT2, DHRS12, RABGGTA, CCHCR1, ADAM7, NMT1, IFNA17, LOC100130331, CAPN10, NSUN7, GAGE1, MAP3K5, FGF22, DYM, CD55, F9, PTPA, SEC24C,
GRIN2D, MAP4K1, BMP8B, SORT1, MRPL48, SSX1, SPAG6, PARP11, ZNF197, MAPK4, NYX, ZC3H7A, SUGP2, KIF17, SPATA1, LIMD1, PALS1, OR3A2, RPS2P45, ADAMTSL4, ZMYND10, MATCAP2, PTPN21, SH2D3C, PCDH1

Down-regulated or lower (300):
AAMP, ABCD2, ABCD4, ABHD6, ACVR1B, ADCY1, ADRA1B, AKAP6, ANXA2, APH1A, API5, ARPP19, ASCL2, ASMTL-AS1, ATAD5, ATP1A3, ATP2B3, AUP1, BACE1, BAZ2A, BCL2A1, BEST1, BIRC5, BRCA1, BRINP3,
BTG1, C1orf159, C1orf50, C5AR2, CABP1, CABP5, CALML3, CAMK2A, CAPZB, CARD10, CASQ1, CBX5, CCDC82, CCDC91, CEND1, CH25H, CHD7, CHRNB3, CLEC4M, CLTC, CNKSR1, CNTFR, COIL, COL19A1, COMT,
COPB1, COPE, COPS7A, CPN1, CRB1, CRK, CRYBB2, CRYGA, CSRP1, CXCR3, CXCR6, CYP2A7P1, DCAF17, DDAH1, DDX25, DDX47, DECR1, DEXI, DGKQ, DIAPH2-AS1, DLGAP1, DNAJA3, DNALI1, DNM2, DOC2B,
DPH5, DPP6, DRD3, DRD4, DTNA, DTYMK, DUSP6, E2F1, EDEM1, ELAVL2, EMC2, EPHA5, EPO, ERBB3, ERC2, ERCC3, ERP44, EZR, F2RL3, FAIM2, FAM120C, FAM186A, FGF16, FLJ13224, FOXA2,
FOXN2, GAPDH, GCNT3, GJA9, GJB1, GK, GORASP2, GPATCH4, GPR135, GPR45, GRK2, GTF2H1, GUCY1A2, GZMA, H2AC15, H2AC17, H6PD, HERC3, HNF1A, HNF4A, HNMT, HS2ST1, HTN1, HUWE1, IDI2-AS1,
IER3, IHH, IL18RAP, IL22RA1, INPP4B, INTS14, ITGB5, JAK3, JUNB, KAT8, KBTBD4, KCNJ14, KCNN1, KCNQ3, KCTD3, KIFAP3, KIR2DL1, KLF1, KRT36, LAD1, LAMB3, LCAT, LDB1, LGALS13, LOC100130741,
LOC100507164, LOC145678, LRCH1, LRCH3, LRRC59, LTK, MACF1, MAGEA11, MAPK3, MAPK8IP2, MARK2, MCCC1, MGAT3, MIA2, MIEF1, MMP8, MON1B, MPL, MRPL20, MRPS12, MT4, MTF1, MTHFS, MTNR1B, MTSS1,
MTUS1, MYO10, MYO7B, MYOF, NAALADL1, NAV2, NCAPD3, NDST3, NECAP2, NECTIN1, NEURL1, NEUROD6, NIN, NPAS2, NR1I2, NRG2, NSG2, NT5C2, NUFIP1, OR52A1, OTUD7B, PACC1, PARD6B, PARPBP, PAX6,
PCDHA2, PCDHGA9, PGM1, PI4KB, PIMREG, PIN1P1, PLAAT1, PLEKHA5, PNPLA2, POLR1G, PPAN, PPP2R5A, PRKAB2, PRKG2, PRLR, PRR16, PTPRH, RAB1B, RAB3A, RAB8B, RAD9A, RBMY2FP, REPIN1, RFPL2, RFX3,
RGR, RIMS1, RPL30, RPL9, RPS10, RPS28, RPS29, RPS3A, RRP15, RUBCN, RUNX1, SCARA3, SCG3, SCN2B, SCRN3, SEMG1, SEMG2, SETD4, SGK2, SH3TC2, SLC14A1, SLC18A1, SLC22A17, SLC25A42, SLC35F5,
SLC7A5, SMAD9, SMIM8, SNU13, SNX27, SOD2, SP3P, ST8SIA3, STK3, STOML1, STX6, STYXL1, SUOX, SUZ12, TBC1D10B, TBC1D15, TBC1D29P, TBR1, TBXAS1, TCF12, TCP10L3, TCP11L1, TEX11, TFDP2, TMCO1,
TMED7, TMEM223, TMEM243, TMEM248, TOR1A, TRIB3, TRIM31, TRIM46, TSSK1B, TTC38, TWF1, UBA6, UBE3B, UBR4, UGT8, UNC5C, VPS45, WASL, XIAP, YIPF2, ZNF3, ZNF385D, ZNF518A, ZNF609, ZSCAN32
